# Cell-essential genes in DLD-1

Organism: Homo sapiens
Source: BioGRID ORCS
Library: TKO (Toronto Knockout) v1 (CRISPRn, knockout, Cas9)
Format: Pool, negative selection
Genes scored: 17219
Analysis: BAGEL
Hit criterion: Score.1 (Bayes Factor) > 3.57
Study: Hart T (2015), PMID 26627737

Genes with a Bayes Factor (BF) above the threshold of 3.57 at an FDR of 5% (FDR < 0.05) were identified as fitness genes (hits) for this cell line in this CRISPR screen.

Hits (1893):
UTP6, XRN2, PRPF19, POLR2A, POLR3A, YARS1, POLR2L, SCAP, SARS2, PFAS, CSTF1, RCC1, KPNB1, VARS1, TBCD, UPF2, POLE2, VPS28, MRPL28, SNRNP70, FARS2, PDCD11, CCT7, ENO1, POLR2B,
HARS2, PMPCA, RMP64, POLR3C, IARS2, NCBP1, CIAO2B, ELP6, ATP6V1A, SRSF1, EFTUD2, MRPS24, MCM7, CENPA, SMC1A, GTF2B, OGT, TWNK, PELO, UTP4, PRPF6, PSMC3, BRAP, DPH2, PSMG1,
GART, TUT1, CCT2, VRK1, FTSJ3, NARS1, EIF3B, ROMO1, HDAC3, POP5, POLRMT, KDSR, LSM7, HCFC1, FNTB, NOP56, NOL10, DPH1, ARL2, DOT1L, SSU72, CLTC, BRF1, DIMT1, DNAJA3,
IMP3, SYMPK, MRPL4, RRM1, DDX39B, KAT8, XPO1, FARSA, BUB1B, SEC23B, CHMP2A, ALG1, ARCN1, DLST, DDX21, SF3A2, TIMM44, MEN1, ATP5F1B, RBM48, WDR7, MIPEP, NUP93, COPS6, INTS9,
NOL9, SF3B5, DNAAF10, PRPS2, CSTF3, PSMB1, RCL1, LAS1L, CENATAC, NR2C2AP, MED12, ELAC2, SYS1, EIF3D, DHX37, COPA, TICRR, POLG, SARS1, AFG2A, WARS2, GPS1, DDX46, POLR3H, NHLRC2,
SCO2, DHX15, GUK1, MIS18BP1, SEPSECS, SNRNP200, NSMCE4A, CTDP1, UTP25, LRPPRC, PRPF31, TOP1, EIF2B1, NUP85, CUL3, EIF3G, RPL12, THOC5, NOL6, KIF11, PPP2R1A, NMT1, POLR1A, DOLK, LUC7L3,
NAPA, CNOT3, HEATR1, RUVBL1, UPF1, AIRIM, CTU2, DPAGT1, GTF3C5, PRPF38B, UTP18, TEX10, SMC5, SMG1, POLR1C, NAE1, GFM1, RBM25, TAFAZZIN, PSMA5, RNGTT, DONSON, TARS2, PLK1, WDR3,
RNPC3, RMP24, PRMT1, CHD4, FARSB, KIF23, SAE1, USP5, ATP1A1, PES1, SRBD1, EMC4, MRPL13, IARS1, RPN1, RCC1L, CNOT1, DDX52, TXNL4A, ASCC3, DDB1, CCT4, EIF3A, HNRNPM, AQR,
TTF1, COX10, DCAF1, ACO2, EXOSC7, POLR1B, EPG5, DDX41, RABGGTB, ATP5F1D, CENPM, UBTF, EGFR, EXOSC4, DDOST, SRP54, EIF3I, DDX20, DARS2, MARS2, EIF2AK4, DCLRE1B, PSMD14, ZC3H18, WDR83,
VCP, YARS2, TRAPPC1, TRAPPC5, POLR2E, RACK1, DTYMK, TIMM10, DHX38, POLR2H, TUBGCP6, SF3B3, ERCC3, NSMCE3, NAA25, NEMF, GNL2, GINS3, NUP188, GBF1, SKIC8, TTC27, IMP4, INTS3, NOC4L,
DDX47, ALDH18A1, ATP2A2, PHB2, SOS1, TERF2, SRA1, CCNB1, RPP25L, THOC2, RRS1, MCM3, MRPL46, CDK9, MRPL37, OSGEP, IBA57, RNASEH2A, LONP1, ANAPC5, SACM1L, SF1, EIF4A3, POLA2, CDC16,
MMS22L, NUCLEOLIN, POLR3F, SRRT, DROSHA, TTI1, TCF7L2, DDX18, NOP2, RFC2, DTL, RINT1, GFM2, MBTPS2, IDH3A, CPSF2, SLC7A6OS, ELP5, ECD, RPS5, DPH5, NRF1, SF3B1, PSMC2, WDR73,
ATP6V1H, UBA3, PSMA1, RIOK2, HYOU1, MEPCE, NAT10, WDR77, SUPT6H, DDX1, BUB3, COA7, TUBGCP2, SURF6, MVK, PPWD1, RPA1, NUP205, MRPL14, COPB2, NOP16, RRP9, SDHB, KLF16, EMC6,
NLE1, NELFA, PSMG3, AFG3L2, AURKB, ORC5, SMC2, CCNK, FSAF1, ZNF592, HGS, ATP2B1, NFS1, CUL1, ERCC2, SNRNP25, MRPS23, GET1, DDX49, DNM1L, USP36, NCBP2, CPSF1, MRPL20, AAMP,
KARS1, MED23, TFB1M, TAF1C, TKT, MED9, ANKLE2, TFRC, SRSF2, CENPI, DNLZ, POLR2C, BTAF1, SLC25A26, PRPF8, USO1, CARS2, MCM10, CCNA2, DRAP1, CLP1, PSMD3, TIMM29, CHAF1A, ARFRP1,
ATP6V0B, MRPL21, CMTR1, WDR43, MAU2, KATNB1, MYBBP1A, DDX6, LSM11, POLR3D, DDX23, CCDC86, MRPS14, BYSL, SNAPC2, NUP88, ACTL6A, NUP153, CFDP1, TRAPPC11, SKIC3, AARS2, UBA1, MRPS15, WARS1,
SLU7, NKAPD1, TNPO3, ISG20L2, ELP1, MED26, CPSF3, UTP14A, KLF5, VIRMA, DBR1, HAUS5, RANGAP1, TUFM, SRP72, POLA1, ZC3H4, NOP9, MEAF6, PMPCB, CTR9, G6PD, DHX36, GTF3C3, OXSM,
DHX8, RAD9A, ATL2, DHX35, ZPR1, LTO1, MCM3AP, NBAS, ORC3, DHX33, MYC, ZNF598, CDC5L, CTNNBL1, RPL8, PAXBP1, LRR1, RUVBL2, WDR18, CENPW, EEF2, SLC25A22, TRIAP1, MRPS9, NUP133,
COQ5, ANAPC2, EIF6, BRD8, ISCU, PAFAH1B1, CSE1L, MRPL43, MCM4, SART3, ELP4, UMPS, AARS1, WDR46, PSMD11, KRI1, NDOR1, TBP, TONSL, CKAP5, SF3B2, MRE11, GPAA1, PTPN23, DDX55,
TIMM17A, CCT3, PNPLA2, BCS1L, GSPT1, SS18L2, PWP2, ARIH1, UTP23, GFER, RAD54L2, INTS8, PKM, AFG2B, USP39, PGD, DYNC1H1, TRMT61A, NOP14, SNAPC4, GTPBP4, TMED2, POLG2, XRN1, PIGB,
MAT2A, PFDN2, THG1L, QARS1, MMS19, PSMA7, DMAP1, HBS1L, POLR3K, HNRNPU, RPL18, CDCA8, RPP21, TRRAP, CIAO3, TANGO6, SOD1, TAF1A, UXT, RRP1, NCKAP1, IPO11, TP53RK, DHX16, GTF3C2,
PSMB2, TAF1B, HEMK2, XRCC5, YAP1, POLR3B, HSPA14, ABCB7, PRP4K, RPTOR, MCMBP, RPS19BP1, MRPL18, CPSF4, SNW1, MASTL, PITRM1, NSF, RARS2, SETD1A, WDR33, RTF2, GADD45GIP1, NUDCD3, CIAO1,
GPKOW, PCNA, DDX51, CEP85, MRPL22, NKAP, PSMC5, PCID2, PALB2, ATIC, YJU2, CINP, COPB1, SF3A1, OIP5, CRNKL1, GRWD1, POLD1, GNL3L, RBBP6, DAP3, ZMAT2, ATP6V0D1, GEMIN5, TELO2,
ALG2, INTS5, FIP1L1, KEAP1, PNKP, PSMB6, SEC16A, TXN2, SPOUT1, PIK3CA, TSR1, WDR55, PRMT5, ATP6V1B2, POP1, VMA12, NDC80, PGM3, TOE1, NUDT21, MFN2, GCN1, MARS1, RARS1, NUP107,
RFC5, HMGCR, KANSL3, MDN1, ECT2, WDR74, PPP1R8, DGCR8, TINF2, COX5B, DHPS, SRSF7, IMPDH2, POLE, SHQ1, GTF2A1, PSMA2, TACC3, YKT6, NUBP1, SETDB1, HSCB, ATR, CCND1, HJURP,
TAF5L, MIOS, LTN1, EXOSC5, WDR70, WRAP53, UBR4, EXOSC8, SBNO1, DIS3, COX4I1, METTL3, NOL7, WDR4, HINFP, BLM, DNAJC11, GINS4, DDX56, PGS1, PSMB4, TPX2, USP8, CENPP, EIF2S1,
TBCE, DAD1, UTP11, DKC1, SEC61A1, RPUSD4, SART1, IREB2, BUD31, TUBG1, TUBGCP3, BUD23, SLC35B1, NUMA1, SPC24, OGDH, RIC8A, MAK16, TLN1, H2AX, MED18, UQCRC2, SEH1L, NSL1, NPLOC4,
PMVK, MLST8, NELFB, PPP4R1, PEX6, VPS25, GNB1L, UXS1, GATB, EXOC1, NUP62, YLPM1, MED17, AP2S1, OPA1, MRPL54, TMX2, FBL, RAD51C, WIPI2, MRPL57, PSMG2, CD2BP2, RNASEH2B, GPI,
NOP10, SOD2, ACSL3, MRPL53, POLR2G, EPRS1, SHC1, CDC37, RFC4, MPHOSPH10, CTC1, DDX27, RPIA, CDC20, SLC35C1, NAA10, DDX24, MYBL2, MRPS30, TTI2, MYH9, PIGQ, PSMD13, SLC25A28, YRDC,
RRAGA, POLR1G, CPSF6, ZBTB11, SAMM50, INTS7, CDC40, MRPL15, ZBTB35, RRP12, AASDHPPT, ELP2, TIMELESS, BDP1, COPS3, CTCF, PPIL4, TSLIG3B, DNAJA2, PUF60, HUS1, SKIC2, PIGV, EMC1, PDCD7,
MBTPS1, ATP5F1A, BAP1, DNM2, SIN3A, MED13L, MRGBP, UTP20, TIMM50, MRPL45, PTCD3, KCTD10, ELP3, CYC1, ZNHIT2, SMG5, SRPRA, MRPS5, SRSF11, CHERP, NOPCHAP1, MED20, SMC3, PCYT1A, NAA15,
PAXIP1, GARS1, XAB2, RPN2, HTATSF1, UBA2, PRC1, ITGAV, CDCA3, MED14, HUWE1, TXNL4B, NOB1, METTL16, CDIN1, BRF2, URB2, FH, PSMD1, EXOSC2, DDX59, RPP30, CHEK1, EIF3M, ALG13,
COX15, ATG3, HMGCS1, SCO1, MRPL38, EIF4A1, MIMS1, INO80, LAMTOR2, RPP38, PRKDC, ALYREF, INTS11, MRPS11, ZNF407, SUPV3L1, UROD, ACLY, TRAPPC8, MYLIP, PPAN, TOMM40, CCT5, NAA20, RPS2,
SNRPB, GINS2, BRIX1, GTPBP8, DNAJC9, TCP1, VHL, VPS13D, PSMD4, TRMT112, RPS21, PAK1IP1, ILK, NUP214, MRTO4, BMS1, NIP7, KANSL2, PSTK, POP7, RNF113A, PKMYT1, DDX3X, TEDC1, ATRIP,
TSEN2, APC, SNUPN, CEP192, PPP1R7, USP9X, PPM1F, RAD51D, RPL31, CDC73, LARS1, PNPT1, WDHD1, NUP160, ACTR10, RPP40, VARS2, RPAP2, GNL3, KDM8, DNA2, CENPE, ARMC7, DR1, GLRX3,
TSG101, NCAPD3, METAP1, COQ2, SRF, ATP6V1D, SNRPA, AURKAIP1, DDX28, TRMT6, MRPS35, COA3, CCT6A, SFPQ, ZC3H8, PREB, RBBP4, CHMP6, LPAR2, TEFM, MTREX, AKIRIN2, LENG1, MRPL16, TRMT5,
ARID2, DOHH, SLC30A9, EARS2, SNRNP35, PPP3R1, RBBP5, PSMB5, SRRM1, KTI12, SEC63, GTPBP10, SNRNP48, EIF2B5, PSMB7, MRPS2, GRPEL1, BICDL2, CHMP3, U2AF2, CRCP, FAM50A, TRUB2, GTF3C1, HTRA2,
ICE1, TOMM70, GPN3, COPS5, ZNF622, ARID1A, CDT1, SFSWAP, BCAS2, NDUFAB1, CYB5B, ALDOA, PPP4C, TOP2A, MRPL39, RNF8, GTF3C4, NSUN4, SMARCA4, MRPL12, SNRPD3, ATP6V0C, POLR2D, GATA6, SNRNP40,
MRPS22, JUNB, CDAN1, HNRNPA2B1, WEE1, ELL, JADE2, ZZZ3, DICER1, TAF1, GMNN, TSEN34, DCTN2, INTS15, SMC4, ZMAT5, RPL13, GTF2H4, MTG1, PPP1R10, PEX1, E4F1, YEATS4, PIK3R4, PTPA,
QRSL1, SRFBP1, ESRP2, NPAT, MTPAP, TRA2B, MRPS18A, AHCY, MRPL49, PSMD8, RNF20, NCAPG2, FBXW11, BRAT1, CACTIN, MRPL24, CDCA5, AXIN2, ACAD9, DHX29, VMA22, CTPS1, HK2, SF3A3, LIN52,
TFB2M, STX18, HAUS7, GPN2, HSD17B10, PNN, CAD, LSG1, C8orf33, RAE1, DYRK1A, TSEN54, ZRSR2, MCM6, EXOSC6, PIAS1, PIGU, ERAL1, ASCC2, BIRC5, RMND1, GGPS1, MTF1, PRPF3, TOPBP1,
CEBPZ, RBM10, SPC25, NGDN, SMG7, PRNP, ADSL, TUBGCP5, RAPGEF1, XRCC3, MTHFD1, IPO7, EFL1, UNC45A, TEN1, NOM1, PSMC4, ZNRD2, TRAIP, PDE12, NCAPH, GATC, WDR36, NF1, FERMT1,
MRPS27, USPL1, PSMB3, ATG14, SMNDC1, TRAPPC4, FBXO5, URB1, RBM19, MED4, MIGA2, ESPL1, POLR1E, RACGAP1, HSPA9, NCAPD2, PGP, UQCRC1, CLASRP, ANAPC4, GMPPB, COG4, RSL1D1, DNMT1, NME6,
PIGA, GTF2F1, RAB18, SCFD1, EIF3H, SNIP1, UBE2I, RRM2, ABCF1, RBBP8, PDCD5, SRPRB, ACACA, TPR, TBCC, CDC123, NELFCD, DHFR, VPS72, MGAT1, TBL3, MTOR, NR2F2, MTIF2, SRCAP,
COX19, TFIP11, ATP5ME, EXOC4, CENPN, INTS4, SUPT5H, SERPINB6, FDX2, TAF12, PABPN1, TAF11, NAA35, EEFSEC, PFN1, TAF8, TAF6, EIF1AD, NXF1, WDR25, UTP15, ATP6AP1, SPDL1, SEC13, RPL27A,
TOP3A, ILF3, RBM22, TIMM23, DCAF7, POLR2I, GMPS, PRPF4, PAF1, RBM42, NDUFA13, RFC3, MRPL40, SMARCA5, POLR1H, REXO1, COQ4, DNTTIP2, CABIN1, PIGS, MTCH2, BNIP1, NXT1, UBE2J2, COG2,
PPP1R35, TRAPPC3, NCAPG, SEC24C, ATP6V1G1, RNASEH1, POP4, KCNK5, POLD2, TSLIG2, ADAT2, CWF19L2, EXOSC3, ZMYND8, NDUFC2, PARS2, COA5, RPA2, KIN, METTL14, CENPC, ZCCHC9, ZBTB17, NOL8, LTV1,
BSG, U2SURP, NSMCE2, PDE4DIP, MVD, CDK12, CTU1, ZNF207, BCCIP, MTERF3, CFAP298, PLK4, NARS2, PNISR, ORC6, MFAP1, NOLC1, RPAP3, CENPK, AATF, CSNK2B, ADAT3, NUP155, NDUFB8, THOC1,
NSMCE1, ALG11, SLC12A7, UFD1, SEM1, BRCA1, PTRH2, PPIE, UBE3D, SLC25A10, FKBPL, BCL2L1, U2AF1, ATG9A, UQCRQ, YTHDF2, DHDDS, SEC61B, COQ6, DNAJC2, RNF40, LSM4, CNOT11, TAF6L, TAF5,
NFX1, RBM14, HIRA, IPO13, NUDC, ZNHIT6, UTP3, BRD4, ATP5F1C, TXNRD1, SEPTIN7, CDK2, TRIP13, YJU2B, EIF1, STN1, PPRC1, TSR2, RRP15, METTL1, COPS4, PARN, DYNLRB1, ACTR6, RIOK1,
NDUFS2, PET117, PCF11, PHAX, YAE1, GAK, ORC2, MRPS7, HAUS8, COPG1, BOP1, SNAPC3, SPCS3, KHSRP, FOXB1, ZFC3H1, SEL1L, MTX2, ACTR8, EIF4G1, PSMD7, HAUS4, OXA1L, FCHO2, TRNAU1AP,
GET4, DDI2, CWC22, AVEN, PTPMT1, SPPL3, ZRANB2, TIMM13, INTS14, INCENP, MRPS26, EXOC2, PLRG1, AP2M1, MIS18A, CHAF1B, CT62, SRP68, CD151, HARS1, UNC119, DLD, ORC4, STX5, ALG14,
CCDC9B, EXOSC10, GLS, SCGB1C1, GTF2E1, COPZ1, GGA3, RPL10, HBM, NVL, PIK3C3, TIMM22, PCBP1, MNAT1, TAF4, RHOT2, MRPL27, IK, CSNK1A1, KAT14, TRMU, SMC6, MRPS18C, CDC6, MED19,
MPHOSPH8, C17orf100, ATP5PB, NDUFA11, IGHMBP2, PPIH, CYP11A1, CDK13, CFAP20, MRPS34, VPS37A, MED6, RNMT, PDRG1, ZNF408, NOC3L, C1QB, FNBP4, RTF1, PIGK, TENT4B, HNRNPH1, ATXN7L3, TEAD1, THAP1,
RBFA, BRCA2, RFT1, NRBP1, MAX, MRPL19, FPGS, SMARCD1, C11orf21, SLC16A1, TAF10, BLTP2, PQBP1, DPM1, VPS35, ATP6V1E1, TADA3, RETN, ZNF830, SCAF1, RPL38, PRPF18, SAP130, MRPL10, BOD1L1,
MED27, TRMT10C, CDX2, NSA2, SNRPD2, RPS4X, RPL9, SNRPE, THOC7, PNO1, EIF2S3, MRPS6, NAF1, THAP12, PIGM, RPL4, ASNS, RPS15A, PRELID1, RPLP0, RPF2, PRELID3B, RPS18, SNU13, TBCA,
DNAAF5, ELOF1, UBL5, PGGT1B, MED30, HSPA8, UBE4B, DIS3L, NCAPH2, CCNH, KNL1, BEAN1, ZNF283, TTC1, EXOC7, WDR75, H4C1, PELP1, TAF13, NPEPPS, KANSL1, EIF2B3, TSFM, SGO1, NIPBL,
OSBPL9, SEC23A, LARS2, MRPS28, YBEY, SMPDL3B, TMEM70, TNPO1, ERCC4, RPLP2, REXO2, NUP43, DIDO1, OR8I2, EXOSC1, PSMD12, RPS11, RPE, TMED10, GFUS, ISY1, MICALL1, SLIRP-OT1, PEX16, HSF1,
RABIF, UBAP1, MALSU1, ETF1, OSBP, MED15, AGPAT2, XYLT2, STK11, RTEL1, RIOK3, SKA3, KRR1, MRPS12, CYFIP1, INO80B, USP10, WDR82, RPS6, FLAD1, FEN1, DSN1, EMC2, SUGT1, CDK7,
CNOT9, NUTF2, DLL3, PHB1, CDIPT, CTDNEP1, INTS6, RBMX, SREBF2, GOSR1, PIGT, TMEM41B, TAF2, PPIL2, RPS13, TBCB, IGBP1, GTF2A2, TSLIG1, EIF5B, AFAP1L2, WDR53, POLD3, RAF1, ACTG1,
TUBGCP4, MRPL11, PUS3, PSMC6, STIP1, CRKL, TPSG1, SCD, USE1, MCM5, HCCS, NHP2, ACTB, COQ3, VPS41, SHOC2, RPL22L1, BMI1, NOP53, CORIN, DCTN6, POLR1F, MRPL23, XRCC2, ANGPTL6,
MED7, HAUS3, THAP11, TRAF3, BAIAP2, RPL19, THOC6, MTRFR, INTS1, TARS1, DCTN5, L1CAM, ATG7, MORC2, DUSP12, DARS1, SCAF4, ATF7, COG3, MED16, SDHA, ING5, RBM17, NDUFB5, MAPK15,
KRT86, RPS15, CASC3, SENP2, MCM2, WDR59, RPS29, TSGA10, SGF29, MED11, PSMA3, PTBP1, RPF1, PSMD2, SON, KREMEN2, ANAPC11, LYRM7, MAD2L2, GPN1, B4GALNT4, RSRC2, NRDE2, MMGT1, ZBTB1,
EWSR1, LMO4, STARD7, RAD51AP1, CRLS1, TNS2, PRKRA, KLHL11, MRPS10, NUP58, PHF23, CRIPT, VPS36, LIAS, ZDHHC18, SYF2, SUDS3, RANBP2, PRPF39, MRM3, EIF2B4, CWC25, MRPL52, UQCRFS1, CENPQ,
MPV17L, UVRAG, KMT5B, RANBP1, URI1, MRPL55, NAA30, RNASEK, SAMD4B, MROH6, YEATS2, NAA50, EIF3L, NUP98, CARS1, CLNS1A, OXLD1, INTS10, RPS9, MRPL34, KDM2A, SLC25A42, DMRTC2, RABGGTA, RBM18,
CASP9, SDHD, CCDC12, TIGD3, CHAMP1, LRRC41, MRPL32, NUDT14, SDAD1, OR5AU1, EIF5, PGK1, SNRPC, SH2D3C, MRPL9, RNPS1, MRPS31, AZGP1, NDUFA2, SYVN1, PDCL, C1QBP, RPL11, MRPS25, METTL17,
IP6K3, RAB11FIP4, TFAM, MED8, GHDC, NEDD1, ESF1, ZNF343, THEMIS2, ORC1, DHX9, CENPT, CDH15, COQ8B, RPL7, DHODH, TRMT1, TUBD1, NONO, PRKRIP1, DDA1, PSMD6, RAN, C5orf22, VPS18,
EIF4E, SPOP, CNGB1, TTK, RICTOR, NDUFB7, PAIP2B, ZNF646, SCGB2B2, GTF2H3, CPAP, RAB1A, GUF1, TM9SF2, PINX1, RNF168, PFDN6, SUPT4H1, TMC8, PIDD1, WDR12, BRD7, LEMD2, TM4SF1, ORAI3,
TFPT, SAMD1, RSPH14, OR4D11, CNOT10, PIK3R2, PLAUR, LYRM4, PYDC1, MRPL51, GAST, ILF2, HNRNPK, SSBP4, KDM1A, AMFR, NUF2, LTBP4, CXCL8, SNRPF, PEX19, URM1, GNA11, COASY, ATP6AP2,
MRPL44, TIPRL, ACTR5, CEBPD, ABT1, PRIM1, NDUFB9, SRRD, EXOSC9, XPO5, RFPL2, ZNF335, DCP2, METAP2, BLOC1S3, SNCB, TAS2R13, EMC3, RBM12, SYT15, INPP5A, NCOA4, LSM10, LCE5A, SLC39A7,
GID8, UBALD1, DEFB129, MRPS18B, TMED9, NDUFS1, COG8, HNRNPF, KBTBD4, CASP16P, PAGR1, GOSR2, DET1, BRD2, CEP97, HM13, GINS1, RBM33, HOXA5, IRGQ, ATP6V1C1, ATM, COPE, CIMAP1B, SKA1,
TRIR, EZH2, RUNX2, WNK1, LRRC32, PLAC8, PTCD1, YME1L1, CSTB, CLPP, GET3, ANKRD63, KRTAP13-4, LAMTOR1, TUBE1, HCFC1R1, PUS1, SP2, COX6B1, IFNW1, SNF8, ERCC1, GTF2F2, GLRB, SLC1A7,
MECR, PMF1, MSMB, EEF1G, PYCARD, SMG6, CHCHD2, BAHD1, FLT3LG, GRB10, UBE2H, CCDC117, DNAJA1, EIF2B2, MRPL47, FAM228A, TRAPPC2L, GLRX5, MATR3, UBE2G1, VMP1, SERF2, FITM2, MRPL41, ZNF574,
TOR1AIP2, TNFRSF6B, BORA, EPS15L1, GLE1, EPPK1, RNASEH2C, DDX54, ZNF837, STIL, NDUFB6, RPLP1, SPRYD3, PPP1R15B, MTRF1L, EIF3J, SDHAF3, STAG2, ZBTB8B, SLC25A41, APOLD1, MYO18A, RAD51, SPATA24, GPR20,
EIF2AK2, HACL2, ZC3H3, HEATR6, DPM3, RPL29, IQCC, FBXO2, TFG, LIN54, ACRV1, DDX19B, FIS1, SLC61A1, PRSS33, RPL23A, MAPKAP1, ACTR3, ARF5, SMIM1, GPRC5C, STUB1, RB1CC1, TAF9, ZSCAN10,
USP6, TOMM22, SAMHD1, EP300, OR2T6, SMARCB1, MBLAC1, ODAD3, MCCD1, FXYD6, GPR62, TAGLN2, BRPF1, KLK9, MGAT3, RNF4, PSMA4, IMMT

Cells: DLD-1 (Colonic Adenocarcinoma Cell Line)
Setup: Timecourse, 18 Days
Phenotype: cell proliferation
